# Loperamide (hydrochloride)_CHP-212

Organism: Homo sapiens
Source: Harmonizome dataset Tahoe Therapeutics Tahoe 100M Perturbation Atlas
Set type: drug perturbation
Association: gene-drug perturbation associations by differential expression of gene following drug perturbation
Measurement: gene expression by RNA-seq

Loperamide (hydrochloride) perturbation in CHP-212 cell line (Tahoe Therapeutics)

Increased expression (100):
AKAP12 FAM13A KDM3A HSP90AB1 UBR5 HELZ DST SPTBN1 RBPJ SPAG9 HILPDA NPEPPS OGA SOS1 DDIT4 EIF3A MEF2A SSBP2 COL3A1 PICALM WAC FNDC3B TAF1D ZFAND3 ENAH
WDR45B KIF5B ZNF292 PJA2 AHR SCD KMT2E HMGB2 UBE2O LPIN1 NPM1 RSRC2 NEK7 RAD21 NCKAP1 USP9Y RIOK3 TOP1 ARID4B ERRFI1 LUC7L3 SRP54 LMNA DHX15 SLMAP
CCDC47 SAFB ANXA2 SEPTIN7 ASCC3 RLF FXR1 APP CLINT1 LAMC1 BMPR2 XPO1 CDC27 MXI1 PPP2R2A NFAT5 ABI2 BNIP3L TNKS CNOT2 EGLN1 RPS6KB1 LINGO2 CANX ZC3H11A
NFE2L1 ERC2 P4HA1 PTGES3 TRIO AFDN KMT2C MLLT10 FOXK2 DENND4C SUCO MAP3K1 RGS5 SOX9 OXSR1 RFX2 AUH SERINC1 RNF145 PIP5K1A GLG1 SETD5 UBQLN1 PPP1CB MARCHF6

Decreased expression (100):
IGF2, DDX1, GAPDH, NALF1, LSAMP, NRG1, ACTG1, PABPC1, SYT1, VCL, RBMS3, BCAS3, THSD4, CADM2, RPS6, PTPRK, COL1A1, MEIS2, PTPRD, CRH, GBE1, ZBTB20, BPTF, FMN1, PDE4D,
TMSB10, ARID1B, RNF213, TPST1, PLEKHA5, RPL35A, MAPK10, CD55, SMARCC1, CENPF, ZNF804A, DCAF7, TLE4, RPS29, EGR1, CPED1, EIF1, TCF7L2, LGR5, CDK12, ZSWIM6, ATRX, KLHL13, SLIT2, GLCCI1,
PCDH9, DNM3, ANTXR1, PCNX4, TBX2, LRFN5, ZFHX3, PTPRE, NREP, PDE3A, ANGPT1, ZNF609, LRBA, BAZ1A, FNDC3A, SOX4, MED13, EXT1, RPS14, RASSF8, SIK2, DPH6, B3GALT1, LRP1B, ZNF644,
ANKRD17, PITPNC1, UNC5C, HDAC8, RPL31, ARIH1, TENM1, RPS4X, TAS2R14, UQCRB, LIMCH1, ARHGAP24, TPT1, MTHFD1L, SDK1, GPC6, PHF14, ENPP2, TRIP12, IFI44L, IMMP2L, FER, ESF1, DIAPH2, TULP4
